Set: KSR2 knockdown 96h HT29
Species: Homo sapiens
Database: Enrichr library L1000 Kinase and GPCR Perturbations
Set type: genes differentially expressed after knockdown, knockout, mutation or overexpression of the named gene
Resource: https://clue.io/

Up-regulated or higher (300):
TNS2, TNP1, DHX32, CUTC, FGF4, NUDT7, SMAD3, NCR3, MICAL3, PAX4, CCNJ, TBCC, SPP1, FBXW10B, REG1CP, COL5A3, CCDC181, RPL39L, CDH8, SAA3P, NPDC1, ASIC3, MAGEC1, GNAO1, HLA-E,
KCNQ3, MRPL46, FOXH1, ARHGAP26, DHDDS, OSBPL1A, KAT8, TUBB7P, GGA1, KLK10, CALM2, GPC5, NR1H4, MCF2L, ZFYVE9, EHMT2, LMBR1L, LILRB5, RARRES2, CTC1, EFNB1, CCDC102B, MIEF1, HNRNPK, SPRY4,
WHR1, FMO5, FOXD2, CTNNBIP1, MEG3, GUF1, SOX2, RPL17, SH2D4A, ASMT, KLF17P1, SLC30A3, NELL2, AKIRIN2-AS1, ETV7, HTRA1, RPS8, KPNA6, ZFTA, ZC3H7B, GABRB2, SPECC1L, RSPH14, PCDHA6, BAIAP2L2,
ETNK2, DCAF6, RNF19A, SCTR, ADAMTS6, HDGFL3, KCNIP1, ACAP1, CGA, ATRNL1, CMKLR1, GIT2, PRR5, PRDM14, USP29, CTLA4, DCAF1, PPEF1, SLC1A2, INE1, MAGI1, DCLK1, TRPC7, ATP5MC2, H4C8,
TIMM44, DNAJB12, TDRD1, ERCC4, WWP2, MAMLD1, PCNX2, INO80D, ITPKB, HOXD3, PRPS1L1, IBA57, FSHR, GPER1, RHBDL1, NCKAP1L, CLEC2D, PKDREJ, CHPF2, ARAF, ZC3H3, CLEC4M, GCNT4, FOXG1, GFM1,
NSUN7, MYO15B, ALPG, SEC14L5, MTMR8, CBLB, APBB2, ATP6V0A2, GSTM4, TMEM208, MRPS11, IFNA4, PTPN2, ARMH3, C13ORF41, KLHL35, GAD2, GRIN2B, CAMK2A, CHGB, IGBP1, ADAM19, OLFM1, IQSEC3, RSAD2,
KIAA1654, GCNT2, HCN4, GRIA1, UPK1A, PRKAB2, ZNF337, CCR4, PNLIP, SRF, CLEC1A, SNW1, STARD8, STX17, KCNAB2, EXOSC2, L1TD1, CHD3, MOAP1, H2AC4, ZNF225, POU6F1, TAAR2, TSHZ2, MAPRE3,
GLP2R, PPP1R2, PPP2R5C, CC2D1A, CCL13, PRUNE2, WDR18, CD44, TRPM6, FABP2, GCK, GNG3, KTN1, CDKL5, LRFN3, ZNF589, HTR1E, LZTS1, ACSBG2, TUBB2A, EPS15L1, BTBD7, GPR75, TRAPPC9, FKBP14,
KLF12, BTRC, ADCY8, PPP6R1, TNFSF12, KCNJ6, CYTH4, SOX13, ERC2-IT1, MNX1, HOXB13, ZNF165, ANXA2P3, TBX6, ZNF23, LOC145678, CTPS2, NUP188, MTNAP1, SMIM7, ZNF223, SARDH, ITGB5, JTB, WRNIP1,
VGLL3, FXYD7, NR2F6, TRIM3, PAK2, ONECUT1, SMC3, POLR3G, EYA3, MBD2, NELFCD, PDLIM1, RIMS3, AIRE, HPS6, SPIN2A, RNF17, HIBCH, CCL8, RAB31, SLIRP, OGFR, TAS2R13, SPON1, SHC3,
PHF24, ASF1A, TTC1, PEX14, TAS2R16, MRM3, GPR143, PTPRN, CDK8, SOCS1, LOC100131510, RNF8, H3C1, PI4K2A, MARCHF2, LOC100129250, TRD, PVT1, EGLN2, HR, ZFR2, TAAR3P, DDX42, SLC1A7, ZNF770,
CCHCR1, ALLC, SEMA6D, FARS2, ELSPBP1, TRAT1, RAP1GAP, ADAM30, ABCC5, ARFRP1, FBXL15, SCN4A, NLE1, SIPA1L1, SCNN1B, SP110, CCR8, SH3TC2, LSM14A, MGC4859, RBL1, DDX4, MATR3, GSN-AS1, SYP

Down-regulated or lower (300):
ABCA12, ABCB1, ABCF2, ABI3BP, ACAT2, ACTN1, ADH7, ADPGK, AFDN, AGO4, AKAP8L, AKR1B10, AKR7A2, ALG6, ALMS1, ALX4, AMBN, AMH, AP5M1, APC2, APOBEC3G, AR, ARHGAP1, ATAD2B, ATAD3A,
ATP6V1D, ATPAF2, ATXN7L1, AVL9, BARX2, BAZ2A, BLCAP, BLVRA, BMP4, BOLA1, BRF2, BSPRY, BUD31, C16orf95, C1orf50, C2CD5, C2orf68, CADM4, CBX5, CCDC93, CCL25, CCNT2, CD8B, CDH22, CDK16,
CEND1, CHMP2B, CHRND, CINP, CKAP4, CLCN1, CMKLR2, COL4A4, COPB2, COPS8, COQ6, CRYGC, CSPG4, CTNNAL1, CTSH, CYP3A43, CZIB, DCUN1D4, DHRS12, DHX38, DOT1L, DRD2, E2F4, ECI1, EEF1A1,
EN2, EPHA2, EPM2A, ERBB3, ESS2, ETFDH, EZH2, FAM120C, FAM3A, FAT1, FBP2, FBXO5, FDFT1, FLJ11292, FLJ11710, FOXL1, FRS2, FUBP1, GAPDH, GBE1, GBX1, GLP1R, GNRH1, GOLT1B, GP6,
GPR22, GTF3C1, GUCY2D, GVINP1, HCG9, HCN2, HELLS, HGH1, HKDC1, HLA-DRB1, HLX, HMGB3P1, HOXD9, HPS4, HUS1, HUWE1, ICMT, ID2B, IDH3A, IFNA17, IGH, IL13, INPP5D, ITCH, IVD,
JPH2, KCNAB3, KCNQ1DN, KDELR1, KIN, KLHL12, KRCC1, KRT32, KRT83, LARP4B, LFNG, LHX1, LRRN2, LYZ, LZTR1, MACROD1, MAFG, MAK, MCF2L-AS1, MCM2, MED21, MLX, MMP7, MRPS14, MTHFR,
MTMR1, MYH13, MYH7, MYH7B, MYO19, MYOM2, NAA10, NAT8B, NDUFB7, NEUROG1, NIPBL, NKX2-5, NKX2-8, NKX3-1, NKX6-1, NPFF, NSMCE4A, NTN3, NUDCD3, OGFOD3, OR12D2, OR7C1, OXLD1, P3H3, PAIP1,
PAX1, PBOV1, PCDHB12, PCDHGA10, PCNA, PDCD6, PDE7B, PDGFB, PEX10, PEX11A, PGAM2, PGM1, PIDD1, PIGK, PILRB, PKN2, PNKP, POU3F3, PPCDC, PPFIA4, PPIH, PPP4R3A, PPY, PRB3, PRMT3,
PSKH1, PSMA2, PSMG2, PSORS1C1, PTDSS2, RAD9A, RANBP3, RASA3, RASSF7, RBM48, RCAN1, RFC1, RFXAP, RLBP1, RNF40, RPL13A, RPL24, RPL3, RPL30, RPL31, RPL32, RPL3L, RPL7A, RPS12, RPS18,
RPS3, RPS3A, RPS6, RRAGA, RUFY3, RWDD1, SAE1, SCEL, SCML2, SEC14L4, SEMA3B, SERPINB5, SETD2, SETDB1, SLC18A3, SLC22A7, SLC25A42, SLC2A6, SLC5A6, SNRPB, SNX6, SPCS3, SRRT, SSX5, STAG3L4,
SULT1C2, SUPT16H, SYNJ2BP, SYNRG, TAPT1, TAS2R7, TBX19, TCL6, TCTN1, TGFBRAP1, TLL2, TMCO1, TMED5, TMEM243, TOLLIP, TP53AIP1, TPR, TPRKB, TPT1, TRAF3IP3, TRAPPC2L, TRAPPC8, TRMT61A, TRO, TRPV4,
TRPV6, TSSC4, UBE2A, UCN, UPK3A, USP15, USP47, VAMP5, VGLL1, VWA7, WRAP73, XCR1, YAF2, ZBTB35, ZC3H11A, ZDHHC3, ZNF10, ZNF174, ZNF200, ZNF24, ZNF443, ZNF518A, ZNF529, ZNF613, ZNF711
